Organism: Homo sapiens
Source: Harmonizome dataset PerturbAtlas Signatures of Differentially Expressed Genes for Gene Perturbations
Set type: gene perturbation
Association: gene-gene perturbation associations by differential expression of gene A following perturbation of gene B
Measurement: gene expression by RNA-seq

Increased expression (100):
ACAP1 HES4 RRAS MED15 FLII UBE2S FGFR1 IRS2 FSCN1 SREBF2 INSIG1 HMG20B NR4A1 TRIB1 SNRNP70 CDC20 DNAJB1 TMEM158 IER5 TENT5B ALDOC DUSP2 DUSP1 MCRIP1 RPS27A
SPC24 COL13A1 PNPLA2 DHCR7 C1orf167 DHCR24 CLDN4 TLE1 PPP1R15A NDRG1 MVD CLU CIB1 DRAP1 SEMA7A HMOX1 KRT19 KRT15 FDFT1 MBOAT2 FOS LDLR SCD CPA4 HSPA1B
FASN GADD45B BLVRB JUN JUP VGF TIMP2 KRTAP2-4 CCNA2 FTL GOLGA2 H1-10 DHDH ICAM5 GDPGP1 MYL12A AMOTL2 WDR45B HSPG2 SLC75A1 LDLRAD2 CD81 PTPRU BAG3 KCNH2
POLRMT LTBP4 PLEC LMTK1 CAVIN1 BANP PRKD2 PNPLA6 DAGLB BAIAP2 HDAC5 PCSK9 NPW ELOVL1 F2RL1 DUSP4 LGALS1 MFSD12 ACTG1 DNAJB2 PGAM1 NAPRT FOXK2 ACADVL CYC1

Decreased expression (100):
FAM149B1, PDIA4, DCBLD2, RPE65, TNFAIP2, SLC3A2, UQCC6, STC2, RUVBL1, CDCP1, HYOU1, ATP6V1C2, WARS1, MT1E, SACK1H, AKAP12, SEMA4B, SLC2A1, HSPA5, TRIOBP, SFPQ, NFKBIA, ST3GAL6, GJD3, GDF15,
ENOSF1, SNX22, OASL, ZACN, VPS9D1, NTSR1, FAT1, YRDC, SDF2L1, ITGB4, ERCC1, SYNC, EREG, PHLDA1, PLAU, EFHD2, SLC4A4, MFSD11, MTHFD2, CALR, IER5L, FUS, KRT18, TMEM50B, SLC38A1,
KRT8, HNRNPU, KRT7, WRAP53, MYOF, PTPRB, CANX, DIPK1B, NUCLEOLIN, CXCL1, HMGA2, HNRNPM, PCK2, PLAUR, SLC38A2, S100A4, PDIA3, ATP2A2, IARS1, HSD17B1, DNTTIP1, TRIB3, SDC4, IAH1, EIF6,
TXNRD1, XBP1, ZC3H7B, FKRP, MCM4, CEBPD, ZC3HAV1, SEPTIN2, NFAT5, PYGB, EIF4G2, PHGDH, RBMX, ITPRIPL2, PDGFB, TFRC, U2AF2, ZNF469, TSC22D1, SRRM5, ZNF771, LCN2, PLOD1, CNNM2, CDKN2A

Gene list: Perturb_6867_OE_CRLM1_SRP309080
OE perturbation targeting CRLM1 in HCT116 cell line (Study accession: SRP309080) (PerturbAtlas)
